Cilnidipine
Homo sapiens, Enrichr library LINCS L1000 Chem Pert Consensus Sigs

Set type: genes differentially expressed after treatment with a drug or compound
Resource: https://maayanlab.cloud/sigcom-lincs/#/Download

Up-regulated or higher (248):
ABCG1, ACADVL, ADIRF, AGRN, AKR1C2, ALOX5, ANO1, ANO3, ANXA1, ANXA10, AP2M1, APOD, ARNT2, ARPP21, ASAP2, ASNS, ASPN, ATP9A, B4GALT5, BCAT1, BCHE, BCL6, BGN, BHLHE41, BSCL2,
BST2, C5AR1, CAPN2, CBS, CCL4, CCL5, CCPG1, CD38, CD40, CDC25B, CDC42EP4, CDK2AP2, CELSR1, CLGN, CLIC4, CNPY2, COL6A1, COL6A2, COL9A2, COMP, CP, CPT1A, CRIP2, CRISP3, CTH,
CTSL, CX3CL1, CXCL10, CXCL11, CXCL14, CXCL5, CXCL6, CYBA, CYP1B1, DAXX, DCLK1, DDIT4, DEPP1, DEPTOR, DGKZ, DHRS3, DLX2, DNAJC12, DOCK4, DPP4, E2F2, EGFL6, EHMT2, EIF4G1, EPYC,
ERAP2, FABP4, FADD, FBP1, FBXL12, FGFR2, FKBP10, FKBP11, FKBP5, FNDC3B, FZD10, G0S2, GANAB, GAS1, GASK1B, GLG1, GLUL, GNAS, GOLGA8A, GPM6B, GPRC5B, GRIA2, GTF2H4, HAT1, HBB,
HLA-F, HMG20B, HMGA1, HOXB2, HSD17B8, HSPG2, IDO1, IFI44, IFI44L, IFIT1, IGFBP2, IKZF1, INHBA, ISG15, ISG20, ISYNA1, ITGAV, IVNS1ABP, JCHAIN, KCNN4, KLHDC2, KRT13, KRT14, KRT17, KRT19,
KRT7, LAMB3, LAMP3, LGALS3BP, LIMCH1, LMAN2, LRP5, LTBP3, LTF, LUM, MCOLN1, MEOX1, METRN, MMP10, MMP14, MOGS, MRPS16, MSLN, MUC16, MYL9, NADSYN1, NBPF10, NCKAP1L, NTRK2, NTS,
PAPSS1, PBX1, PCK2, PDE10A, PDIA3, PDLIM4, PDZRN3, PENK, PGD, PIP, PITPNM1, PLAAT3, PLAAT4, PLPP2, PNPLA6, POLD4, POU2AF1, PPFIA1, PPIB, PPP2R5E, PRKACB, PSAP, PSAT1, PSCA, PSD3,
PSMB8, PSMD10, PSMD2, PYCR1, RAB13, RAC3, RAD23A, RALGDS, RBM34, RBP4, RCBTB2, REXO2, RHOB, RNF130, RRBP1, SAP30, SCGB1D2, SCGB2A2, SCNN1A, SDC4, SDF4, SDS, SEMA3B, SHMT2, SIX2,
SLC1A1, SLC22A1, SLC2A5, SLC38A10, SLC39A8, SLPI, SNX7, SOBP, SOX11, SOX9, SPG11, SPOCK2, SRGN, STAT4, STON1, SULF1, TAPBP, TBC1D16, TBC1D31, TCEA2, TDO2, TFF1, TFPI2, THBS3, TLR4,
TMPRSS3, TNFAIP6, TNFRSF17, TP53, TPBG, TPD52L1, TPM2, TSC22D1, TSKU, TYK2, TYMP, UCHL1, UCP2, USP11, VCAM1, VPS28, WDR45, WIPI1, WT1, XAF1, ZNF281, ZNF423, ZSWIM8

Down-regulated or lower (248):
KPNA6, EPHA3, ATP8B1, RELN, PNPLA3, MRPS30, PEG10, OLFML2A, FILIP1L, CARD10, MTCL1, PARM1, ARHGAP32, ALDH1A1, PCSK6, LDLR, NOTCH2NLA, MAMLD1, SLC25A24, PHACTR2, ZNF665, PGF, BCL3, WDR43, RNF128,
HOPX, MED6, CHCHD7, PYCARD, CASP2, SCML1, MT1G, RASSF2, PTPN13, THBD, CX3CR1, GPSM2, IER2, GLB1L2, RPS4Y1, MT1H, XPO7, NRIP3, STX3, EZR, PHLDA2, HAL, CDS1, HMGCS1, TEAD1,
CTNNB1, MSMO1, LBH, CNN3, STMN1, SPON2, RPS17, GPRC5A, MS4A1, NEDD9, AFF1, ENC1, ATP6V1A, CDH1, KCTD12, ANGPT1, FGF13, F3, PTPRN2, PTRH2, PLEKHF2, RAB11FIP1, HSPB8, FCGBP, TUBB4B,
TNS3, AHNAK2, F13A1, GNG10, DAAM1, RAB32, ANXA2, CKS2, ZNF124, KRT10, MT1F, RAB25, CPVL, CNTNAP2, NDUFAB1, NAV3, ATP6V1D, S100A14, COMMD8, IFITM2, MT2A, NPIPB3, IPO7, FABP5, DKK1,
WASHC4, HSPA4L, F2RL1, LAT2, KLF10, ACAT2, PTGER3, SNRPD2, DAPP1, VDAC3, SNRPG, LGALS3, KIF5C, ADAP2, CPA4, LAMTOR5, VSNL1, IDI1, AMOTL2, TPSAB1, LYN, PUF60, HPRT1, ADH5, OSR2,
BTG2, SATB2, CLCA1, OAT, RRP8, NDNF, EXT1, KLHL18, SLC2A1, MT1HL1, GTPBP8, TFPI, SFPQ, ECM1, BEX1, ARHGAP17, REPIN1, TPSB2, SPINK5, MITF, SMPDL3A, PLAGL1, RPP14, SLC19A2, CLTB,
SQLE, TFCP2L1, KDM5D, SPAG1, NUP58, EPHA4, NAT10, ATP10B, BLNK, PLBD1, UBE2E1, CYP51A1, COX17, ARF6, DHRS9, ARHGAP29, PVALB, CDKN1B, BEX3, TYRP1, FGFR3, PPL, KRT2, FGFBP1, SIK1,
TUBB6, THOC7, ZNF721, COBL, COL15A1, HIC2, NOX1, SHROOM2, TSC22D2, KCTD5, CLTC, KRT1, CRYBG1, TUFT1, COQ10B, HMGCR, PUDP, IFT57, NPEPL1, PADI2, EPS8, COX7B, LETM1, PRKAR2A, FERMT1,
CAB39, SEC24B, ELK3, HHEX, CRYBG3, EFNB2, EIF1AY, LMO2, NR2F2, ELP1, CMTM6, MATN2, TLK2, B3GNT2, ANXA9, MT1E, CDCA4, SERPINB3, CD302, ETS2, ATP5MF, SF3B5, SERPINB8, SERPINB7, NPC2,
TEX10, FABP7, FAR2, STX1A, IL18, AHR, LGALS1, SMS, UGCG, UQCR11, SERPINF1, SINHCAF, ATP5MG, S100A10, CRELD2, ADRB2, RBM3, REEP1, LDHA, MOAP1, STK39, ME1, FASTKD5
